Organism: Homo sapiens
Source: Enrichr library RNAseq Automatic GEO Signatures Human
Set type: genes differentially expressed between conditions of a GEO RNA-seq study

Up-regulated or higher (250):
ZFTA, OLFML2A, ANKIB1, CDH2, PRKCH, PTPRM, TEC, AFAP1L1, HPSE, TAL1, RP11-566K11.2, SNRNP40, CC2D2A, CD48, MAP3K1, HACD3, MDFI, TMCC2, STAB1, PEAR1, C1orf115, ID1, RTN4R, FLT1, GAS1,
CD109, KIF3C, NOG, RRM2, CAVIN4, CALML4, CARMIL2, KDM7A, NR5A2, SYT11, CACNA1H, CFAP161, PRX, ARL10, RP11-574E24.3, LDLRAD4, IFT140, MAP3K19, DAPK1, BCAR1, PPTC7, ASH2L, CD93, ARC, TIE1,
FPR2, TMTC2, TSPAN18, MPL, CAVIN2, SLC45A3, PRSS29P, STMN3, IQGAP2, ATP8B2, CPXM1, ANKRD22, RP11-381O7.3, PLEKHG2, CHRM2, ARHGEF3, KCNK6, ST8SIA6, BMX, AC255361.1, ITPKA, SMAGP, ADAM22, PROB1, ARHGEF40,
LIPA, GDF11, LYN, ADGRV1, GATA2, MEX3C, FAM194C, ADAM28, IRF5, THSD1, ITGA3, DPEP1, SALL2, ENC1, GIPC3, MMP28, TNS1, AFF4, ERG, ETV5, PKDCC, STAT5A, SHANK1, CCNG1, TPSAB1,
RAB6B, PIK3IP1, SHE, DUSP6, ST18, MCAM, LHFPL2, ADGRB1, TPM4, SPOCK2, GXYLT1P3, GXYLT1P4, ZBTB8A, EVPL, ADAM12, CKB, MAP1B, GPR84, SYNM, B4GALT6, DLG5, TMEFF1, JUP, SAMD11, SHANK3,
ESAM, TPSB2, YPEL1, SLC26A9, PCDH7, ZNF512, PIP4K2B, FSD1, JMY, KIT, DCHS1, DLL3, MAML3, MYO3B, STAMBPL1, PADI3, HEMGN, NOS2, DOK4, IER5L, CHST2, PLCXD1, TRPM2, NUDT5, GXYLT1P6,
CD44, ANXA8, PPP1R16B, LBH, TPSD1, ACE, PDE4B, PGF, IFRD1, GNPTAB, GPR32, PALM2AKAP2, WASF1, PLXND1, PDZD2, MYOZ3, NLK, SLA2, NAB2, STT3B, SH3PXD2B, CD3D, SCN1B, KLHDC7A, STARD8,
SETBP1, RP11-15E1.6, ABI2, FOXO3, TJP3, TCF7, DISC1, UBFD1, JCAD, SH2D2A, CACNB4, PIK3R1, RADIL, DUSP4, RCBTB2, CSRNP2, SYNPO, TSHZ3, PTP4A3, EGR1, NR2C2, PAQR7, NRXN2, CCR4, IL17RE,
P2RX7, NOL4L, SNED1, SLC18A2, ADCY6, FRG2, IRS2, DIPK1B, SKIDA1, PCM1, NOLC1, KLHL6, RSPRY1, IL16, RBPMS, VAV3, TNIK, CAVIN1, VSIG2, ADAM10, MIR1915HG, MYH10, TUBB4A, IRAK3, NFASC,
SUDS3, CD226, CHD4, SLC44A2, STAR, ITPRID2, MERTK, STK32B, NCAPG, SMIM24, PPP1R10, COL14A1, CLDN19, PRDM8, SERPINB9, KIFAP3, PALM3, RAB6C-AS1, ADAMTS3, MYRF, JADE3, MSANTD3-TMEFF1, SEMA6A, BIN1, IPO5P1

Down-regulated or lower (250):
ACTMAP ADRB2 AFG3L2 AGTRAP ANXA2 ANXA5 AP1S1 APOM ARHGAP24 ARHGEF11 ARID3A ARID5A ARL2 ATOSB ATOX1 ATP10D ATP11B ATP6AP2 ATP6V0D1 AZU1 BLOC1S1 BLVRB BSG C11orf71 C1orf74
C1RL CAPN3 CAT CCDC159 CD24 CD300LF CD320 CD4 CD59 CD99L2 CEACAM4 CEBPD CERCAM CHCHD5 CHMP4A CITED2 CITED4 CLEC12A CLECL1 CMC4 CNPY3 CREG1 CSF1R CST7 CTSA
CTSB CTSG CTSL CTSS CXCL8 CYTH4 DDOST DPP3 DYNLRB1 EAF2 ELOVL3 ERGIC3 FAM234A FBN2 FBP1 FCGRT FILIP1L FTH1 GAL GANC GAPT GCA GLIPR2 GLMP GLRB
GLRX GNAI2 GNAS GRN GSN HDAC4 HERC3 HOMER3 HRH2 HSD17B10 HSPA1B HSPA5 HTATIP2 HTR7P1 ICAM2 IFI27L2 IFT57 IGSF3 IRAG2 IRAK1 JOSD2 KBTBD11 KLF7 LAMTOR1 LAMTOR2
LGALS9 LIMA1 LIMK1 LMAN2 LRRC25 LRRK2 LYST LYZ MANBA MARCHF2 MBP MFSD1 MICB MLC1 MMP24OS MNDA MPO MR1 MSRB1 MXRA7 MYADM MYO1F NDRG1 NECTIN1 NFIL3
NINJ2 NPC2 NR1H2 NUCB1 NXF3 OAZ1 OLFM4 OPRL1 OS9 OSTF1 P2RX4 P2RY2 P4HA2 P4HB PDIA5 PET100 PGM3 PIGC PIWIL4 PLB1 PLBD2 PLD4 PLEC PLPP1 PLPPR2
POLD4 POLE4 PPFIBP2 PPIB PRDX4 PRG2 PRSS57 PSMB7 PTPRC RAB11FIP1 RAB32 RAB4B RAC2 RASSF4 RETSAT RGCC RIN3 RNASET2 RNF10 RP11-435I10.4 RP11-872D17.8 RPS6KB2 RTN4 SDHAF4 SEC11C
SEC24D SEM1 SERF2 SERINC2 SETDB2 SH3BGRL3 SIAE SIRPA SIRPB2 SLA SLC15A2 SLC1A3 SLC22A4 SLC36A1 SLC66A3 SMIM11 SNX10 SNX15 SNX3 SPNS1 SPR SPRYD3 SRPRA ST14 SUCO
SUMF2 SUN2 TAGAP TASL TBC1D13 TBC1D17 TDRD7 TENT5A TGM5 THRA TIMP1 TIPE3 TLR2 TMBIM6 TMED3 TMED4 TMEM141 TMEM171 TMEM205 TMEM243 TMEM250 TMEM258 TMSB10 TNFAIP3 TNIP2
TNXB TOLLIP TOM1 TOR2A TPP1 TRAPPC1 TRGC1 TRGC2 TRIM49D2 TTN TUBA4A TUBB2A UBL5 UGT3A2 UQCRQ USF2 USP40 VAMP8 VPS25 VSIG4 WNT5B ZBTB7B ZC3H12D ZDHHC12 ZNG1C

Gene set: Rna Analysis Jmjd1C Depletion GSE63485 1
Study: GSE63485
